# Genes Down-Regulated In Expression In Yeast Strains With TTC Expanded Tracts Orientation Vs GAA Orientation GSE11425

Organism: Mus musculus
Source: Enrichr library HDSigDB Mouse 2021
Set type: gene signatures collected for Huntington's disease research
Resource: https://www.hdinhd.org/

Genes (9):
- Acot8 (acyl-CoA thioesterase 8)
- Dhodh (dihydroorotate dehydrogenase)
- Oplah (5-oxoprolinase (ATP-hydrolysing))
- Plaa (phospholipase A2, activating protein)
- Sacm1l (SAC1 suppressor of actin mutations 1-like (yeast))
- Slc16a6 (solute carrier family 16 (monocarboxylic acid transporters), member 6)
- Srr (serine racemase)
- Uba1 (ubiquitin-like modifier activating enzyme 1)
- Uba7 (ubiquitin-like modifier activating enzyme 7)

Study: GSE11425
